Gene list: BRD-K36740062_GSK-1070916_MCF7_24_h_0.37_um
Species: Homo sapiens
Database: Harmonizome dataset LINCS L1000 CMAP Signatures of Differentially Expressed Genes for Small Molecules
Set type: small molecule perturbation
Association: gene-small molecule associations by differential expression of gene following small molecule perturbation
Measurement: gene expression by L1000 assay

Increased expression (30):
- 1060P11.3
- CAMK2N1 (calcium/calmodulin dependent protein kinase II inhibitor 1)
- CD8A (CD8 subunit alpha)
- CDKN1A (cyclin dependent kinase inhibitor 1A)
- CLTB (clathrin light chain B)
- COL4A5 (collagen type IV alpha 5 chain)
- DDIT4 (DNA damage inducible transcript 4)
- DUSP1 (dual specificity phosphatase 1)
- GATA6 (GATA binding protein 6)
- GDF15 (growth differentiation factor 15)
- MAFF (MAF bZIP transcription factor F)
- MLPH (melanophilin)
- NEAT1 (nuclear paraspeckle assembly transcript 1)
- NR3C1 (nuclear receptor subfamily 3 group C member 1)
- PLK2 (polo like kinase 2)
- PRKCH (protein kinase C eta)
- RGS5 (regulator of G protein signaling 5)
- RND3 (Rho family GTPase 3)
- S100A14 (S100 calcium binding protein A14)
- S100A7 (S100 calcium binding protein A7)
- SH2D1A (SH2 domain containing 1A)
- SPAG4 (sperm associated antigen 4)
- TCEAL4 (transcription elongation factor A like 4)
- TRBC1 (T cell receptor beta constant 1)
- TRIM22 (tripartite motif containing 22)
- VIM (vimentin)
- VLDLR (very low density lipoprotein receptor)
- YPEL5 (yippee like 5)
- ZMAT3 (zinc finger matrin-type 3)
- ZNF185 (zinc finger protein 185 with LIM domain)

Decreased expression (19):
- TF (transferrin)
- VCAN (versican)
- POSTN (periostin)
- COL1A1 (collagen type I alpha 1 chain)
- HPRT1 (hypoxanthine phosphoribosyltransferase 1)
- CDC20 (cell division cycle 20)
- GRWD1 (glutamate rich WD repeat containing 1)
- IL17RB (interleukin 17 receptor B)
- PLK1 (polo like kinase 1)
- TNFAIP6 (TNF alpha induced protein 6)
- HMGB2 (high mobility group box 2)
- MS4A4A (membrane spanning 4-domains A4A)
- MPPED2 (metallophosphoesterase domain containing 2)
- UBE2C (ubiquitin conjugating enzyme E2 C)
- KIF14 (kinesin family member 14)
- GUCY1A1 (guanylate cyclase 1 soluble subunit alpha 1)
- ADD3 (adducin 3)
- ARL6IP1 (ARL6 interacting reticulophagy regulator 1)
- MMP9 (matrix metallopeptidase 9)
